# diclofenac DB00586 human GSE28185 sample 3057

Organism: Homo sapiens
Source: Enrichr library Drug Perturbations from GEO
Set type: genes differentially expressed after treatment with a drug or compound
Resource: http://www.ncbi.nlm.nih.gov/geo/

Up-regulated or higher (327):
SERPINF1, EIF1B, ACTN1, XPOT, TKTL1, RPS14P3, PSMA5, CTSS, SARAF, BEX3, EEF1A1P9, APOC1, ANPEP, CRIP1, TOB1, BEX1, RPS29, LAMTOR3, MORF4, UBE2D3, ANXA1, UBC, NDUFA1, RPS27, VDAC2,
APLP2, ALOX5AP, ZNF410, ACSL1, GLUL, DENND4B, TMEM38B, HPSE, IFNGR1, SDC2, SRSF2, CCL3, ATP5F1E, COTL1, CST3, WDR82, ZFAND5, CEBPA, MRPL20, ODC1, ANXA2, SLC38A2, MFSD1, S100A8, ERH,
MSRB1, GNAS, TMEM131, CD55, RPS12, PLAC8, FTH1P5, BTF3, MT2A, NET1, CCL5, ATF4, B2M, PRDX6, WDR1, PTGES3, RPL41, LAPTM5, PLSCR1, CNIH1, MAGOHB, BTG1, LGALS1, MYL12A, RPL12,
SEC61G, RPL27, SLC39A6, SPARC, DUSP6, COX6C, H2AZ1, AKR1C1, EIF1, ARF4, PPIC, CAT, MAFB, PLIN2, GSTM3, GABARAP, CD53, RPL37, POTEKP, CHI3L1, DAD1, TIMP1, HNRNPH1, ERBIN, MT1HL1,
RPS25, ARL8B, EMC7, COX7A2, ACTG1, SLC30A1, GBE1, BAZ1A, CCDC59, HMGN4, MRPS30, FNDC3B, TCEA1, TM9SF2, CD63, SELENOF, ADAM9, RPS3, PLAUR, SSR4, HECA, ARPC3, EDEM1, NIP7, ATP13A3,
RAP1A, PSMB1, S100A11, CSTA, PPP1CC, SQOR, HDAC1, SP3, PTPRO, NFE2L2, ARHGAP45, CREG1, RAB5IF, HIF1A, MMP9, TXNIP, RNF138, PTMAP5, ANXA5, MKNK2, PTP4A1, CAP1, SLC25A4, GARS1, IFNGR2,
ZFP36, SNX10, RNASET2, CES1, IL10RB, PABPC3, RNF11, SH3BGRL3, RAP2B, RPN1, LSM8, DYNLT1, CA2, TBCA, TMA7, ZEB2, RPL30, TRMT11, LRRC8D, TMSB4X, MRPL33, SOAT1, GNAI3, LAMP2, S100A9,
OSTM1, PSME2, TUBA1A, NEU1, IFITM3, ASNS, FCER1G, MCL1, VIM, NISCH, RHEB, STXBP3, LASP1, THBD, PSAP, CEBPB, TRIM8, YWHAZ, NPTN, PPARG, RTN4, RHOA, HSPD1, COXFA4, TMEM14B,
LBR, TRIB3, ESD, GRN, CAPZA1, S100P, CTSB, MIR21, IFI6, RPS8, EIF4A2, ABCC1, ANXA2P2, APOC2, NGRN, NQO1, NDUFB1, EEF2, HLA-C, PCNA, MANF, SEM1, DDOST, EIF3H, C6orf62,
ORM1, SARS1, PGD, HEXB, HNRNPA2B1, RACK1, RLIM, NEK7, COMMD8, NSF, CFL1, AHCYL1, NAA50, METTL9, LCP1, POGK, SRP19, CAPG, PDIA3, COX7C, CYP1B1, NEDD8, RAB31, CSTB, RPS20,
KLF10, NBPF10, CD1D, UBE2E1, YRDC, TMEM123, MTCH1, ADGRL2, FTL, SLC25A24, CDC50A, CTSL, KCMF1, GNG5, P4HB, SAT1, AP3S1, SNRPD1, HADHB, MDK, CHMP5, LAP3, HLA-A, PSMA3, GPX1,
MNDA, PLOD3, S100A10, HLA-B, TM9SF3, RPL29, SERINC1, CD164, NAP1L1, RAB13, EIF3CL, PDCD10, CTNNB1, TMBIM6, S100A6, DEGS1, SDCBP, CORO1A, TIMCC, TUBB4B, LYZ, GYG1, BASP1, ACTR3, AIF1,
ATP6V0B, PFDN5, MSN, BMI1, RHOC, LRIF1, HLA-G, MYO6, ITM2B, COPB1, ATP5PB, NFKBIA, COPS5, MAEA, MXI1, FTH1, TMSB10, NPC2, SACM1L, RPS2, LIPA, NACA4P, MTHFD2, TMED5, IFI30,
ARPC5, RNPS1

Down-regulated or lower (273):
KPNB1, PAICS, NUCB2, MTHFD1, ELAVL1, PDLIM1, BANF1, LSM7, UQCRQ, HMGN1, RPL32, ATP5PO, NHP2, RPS9, SRSF11, SPCS1, RPL17, NCAPG2, H2AC19, RPL15, DDX39A, RRM2, FEN1, RRM1, CALR,
MRPL3, ACOT13, TOMM20, CDK1, BOLA2, NOL11, RPL10A, DDX47, ATP5F1C, MRTO4, POLR3K, SATB1, MAPK6, EEF1B2, RPLP0, RACGAP1, TPRKB, PSMA6, P3H1, QARS, VAPA, ELANE, SON, CCNB2, TUBB,
EIF3K, PSMG2, TUBB6, SNHG32, GOLGA8H, PPT1, NONO, ATP5MF, PSMB3, SHLD2, SNRPC, EEF1A1, ATP5F1B, EIF4G2, MS4A3, SNRNP25, HNRNPAB, ADNP, RPS4Y1, RPS15, VPS35, TAF11, SLC25A3, RPL35, AKR1B1,
BRIX1, GGCT, RAP1B, RPL11, PTMA, TNFAIP8, SRM, CHCHD2, CKS2, ENO1, NPM1, MCM6, ATP5MC3, H1-2, TMEM106C, PTBP1, EMG1, AKR7A2, H2BC12, DDX46, FUS, CDIPT, TOP2B, BLM, NAP1L4,
ACTL6A, RPL7A, H2BC12L, TRIM28, HNRNPA3, ZC3H15, ERP29, KIF18B, ADI1, PARL, PPIB, HSP90AA1, RPL22, PABPC1, FDPS, RPL10, RPL34, PHF10, TFDP1, RTN3, RTCB, ASF1B, GSTM2, CYC1, CDK2AP1,
WDR12, MARCKSL1, NDUFS6, SNRPG, MCM10, ATP1B3, CKAP2, RPS26, NUCLEOLIN, LMNB1, RPS23, TDP1, ATP5PF, BZW2, TUFM, COMMD3, CCT7, RBMX, COX5A, MLC1, CHCHD3, RPS6, GAPDH, RPSA, POLR2E,
LRPPRC, ANP32B, RPL5, COX5B, FBXO5, PGAM1, ZNF207, HMGN2, ARHGEF18, DAZAP2, IMP3, SUMO2, UQCRFS1, RPL6, ATP5MJ, NREP, ADSL, FBL, HNRNPA1, GPI, RNASE2, MYC, SMG1P2, USP13, IRF8,
SNRPB2, GMPS, PRPF8, EIF4A3, CFAP20, GTF2A2, RPL8, NDUFV2, SOD1, MDH2, SNRPD2, NUSAP1, TRAFD1, SERPINB2, AHCY, RPL13AP6, CTPS1, ASS1, RPL18AP3, UBA2, GMNN, GINS1, FDFT1, RPS11, ACADM,
ASNSD1, COX7B, EIF3L, RPS27A, KIAA0930, TIMM13, HMGN3, POLR2F, NOP14, ASPM, SNRPB, RPS24, SORD, HNRNPA1P10, RPS18, NDUFS3, DUT, TCERG1, RPL9, TYMS, UBE2E3, GORASP2, PABPC4, UQCRH, EIF3B,
RAD51D, YWHAB, HMGB1, EIF2B1, LRRC59, NDUFAB1, HMGA1, SCAF11, RPA1, VAMP8, NME1, DSG2, ATP5F1A, EI24, UFC1, MRPL42, PEBP1, SNRPF, HSPA8, GPX4, POLR2B, CS, USP1, CTSG, SERBP1,
MCM7, GLO1, SLC25A5, SAE1, PPIH, MIR1244-3, YBX1, HNRNPK, CCT5, H2AZ2, COLGALT1, C11orf58, CYCS, RAB8A, AHSA1, RPS7, ZWINT, HSD11B1, NDUFB4, LAMP5, CXCR4, FAU, NOP56

Study: GSE28185
